AD-82-OW73_0.01uM
Homo sapiens, Harmonizome dataset NIBR DRUG-seq U2OS MoA Box Gene Expression Profiles

Dose=0.01uM, 4-[6-Tert-butylsulfonyl-7-(2-methoxyethoxy)imidazo[1,2-a]pyridin-3-yl]-6-chloropyridin-2-amine, Receptor-Interacting Serine/Threonine-Protein (RIP-2) Kinase 2 Inhibitors;SELECTIVE INHIBITOR OF RIPK2 targeting RIPK2 (Novartis, 145949517)

Link: https://pubchem.ncbi.nlm.nih.gov/compound/145949517
Set type: drug perturbation
Association: gene-drug perturbation associations by differential expression of gene following drug perturbation
Measurement: gene expression by RNA-seq

Increased expression (1):
- RPL34 (ribosomal protein L34)
